Organism: Homo sapiens
Source: Enrichr library LINCS L1000 Chem Pert
Set type: genes differentially expressed after treatment with a drug or compound
Resource: https://clue.io/

Up-regulated or higher (77):
- STIMATE (STIM activating enhancer)
- DICER1 (dicer 1, ribonuclease III)
- CD163 (CD163 molecule)
- NREP (neuronal regeneration related protein)
- CNOT8 (CCR4-NOT transcription complex subunit 8)
- LAP3 (leucine aminopeptidase 3)
- GAP43 (growth associated protein 43)
- DDX28 (DEAD-box helicase 28)
- CES2 (carboxylesterase 2)
- CDK13 (cyclin dependent kinase 13)
- CARMIL1 (capping protein regulator and myosin 1 linker 1)
- COLGALT2 (collagen beta(1-O)galactosyltransferase 2)
- CDC45 (cell division cycle 45)
- ITFG1 (integrin alpha FG-GAP repeat containing 1)
- GYPA (glycophorin A (MNS blood group))
- BUB1 (BUB1 mitotic checkpoint serine/threonine kinase)
- ARL2BP (ARF like GTPase 2 binding protein)
- CA4 (carbonic anhydrase 4)
- TBC1D31 (TBC1 domain family member 31)
- NPBWR2 (neuropeptides B and W receptor 2)
- ZNF586 (zinc finger protein 586)
- APOBEC3B (apolipoprotein B mRNA editing enzyme catalytic subunit 3B)
- HNF4G (hepatocyte nuclear factor 4 gamma)
- FAM149B1 (family with sequence similarity 149 member B1)
- ARHGEF6 (Rac/Cdc42 guanine nucleotide exchange factor 6)
- AURKA (aurora kinase A)
- ARPP19 (cAMP regulated phosphoprotein 19)
- SUV39H1 (SUV39H1 histone lysine methyltransferase)
- HSPH1 (heat shock protein family H (Hsp110) member 1)
- GABRB3 (gamma-aminobutyric acid type A receptor subunit beta3)
- CAMSAP1 (calmodulin regulated spectrin associated protein 1)
- GPER1 (G protein-coupled estrogen receptor 1)
- KHSRP (KH-type splicing regulatory protein)
- AP1M2 (adaptor related protein complex 1 subunit mu 2)
- PPP1R9A (protein phosphatase 1 regulatory subunit 9A)
- ITIH4 (inter-alpha-trypsin inhibitor heavy chain 4)
- AVPR1A (arginine vasopressin receptor 1A)
- ARID1A (AT-rich interaction domain 1A)
- PGRMC1 (progesterone receptor membrane component 1)
- CA9 (carbonic anhydrase 9)
- NPEPL1 (aminopeptidase like 1)
- KLHL21 (kelch like family member 21)
- NOTCH1 (notch receptor 1)
- PSMD9 (proteasome 26S subunit, non-ATPase 9)
- CCDC59 (coiled-coil domain containing 59)
- C11orf71 (chromosome 11 open reading frame 71)
- MAP4K5 (mitogen-activated protein kinase kinase kinase kinase 5)
- ACKR4 (atypical chemokine receptor 4)
- FBXL12 (F-box and leucine rich repeat protein 12)
- LCN2 (lipocalin 2)
- PMP22 (peripheral myelin protein 22)
- BIRC5 (baculoviral IAP repeat containing 5)
- BEX4 (brain expressed X-linked 4)
- RSU1 (Ras suppressor protein 1)
- P4HA2 (prolyl 4-hydroxylase subunit alpha 2)
- DUSP4 (dual specificity phosphatase 4)
- CD24 (CD24 molecule)
- MELK (maternal embryonic leucine zipper kinase)
- PNOC (prepronociceptin)
- CNPY2 (canopy FGF signaling regulator 2)
- ATP6V1E1 (ATPase H+ transporting V1 subunit E1)
- MPC2 (mitochondrial pyruvate carrier 2)
- RARB (retinoic acid receptor beta)
- RBMS1 (RNA binding motif single stranded interacting protein 1)
- RHAG (Rh associated glycoprotein)
- IGHM (immunoglobulin heavy constant mu)
- PTK2B (protein tyrosine kinase 2 beta)
- NCKAP1 (NCK associated protein 1)
- PRDX6 (peroxiredoxin 6)
- HDAC6 (histone deacetylase 6)
- HSP90B1 (heat shock protein 90 beta family member 1)
- COL21A1 (collagen type XXI alpha 1 chain)
- CYP39A1 (cytochrome P450 family 39 subfamily A member 1)
- BSPRY (B-box and SPRY domain containing)
- ODR4 (odr-4 GPCR localization factor homolog)
- JPT2 (Jupiter microtubule associated homolog 2)
- CCHCR1 (coiled-coil alpha-helical rod protein 1)

Down-regulated or lower (71):
- ACAA2 (acetyl-CoA acyltransferase 2)
- ADCY2 (adenylate cyclase 2)
- ADK (adenosine kinase)
- AKR1A1 (aldo-keto reductase family 1 member A1)
- AKT1 (AKT serine/threonine kinase 1)
- ALPL (alkaline phosphatase, biomineralization associated)
- AMACR (alpha-methylacyl-CoA racemase)
- ANXA11 (annexin A11)
- AP3S2 (adaptor related protein complex 3 subunit sigma 2)
- BBLN (bublin coiled coil protein)
- BHLHE40 (basic helix-loop-helix family member e40)
- BICD2 (BICD cargo adaptor 2)
- BLMH (bleomycin hydrolase)
- BRD4 (bromodomain containing 4)
- C5 (complement C5)
- CACYBP (calcyclin binding protein)
- CAD (carbamoyl-phosphate synthetase 2, aspartate transcarbamylase, and dihydroorotase)
- CASP10 (caspase 10)
- CCNB2 (cyclin B2)
- CDKN2D (cyclin dependent kinase inhibitor 2D)
- CENPS (centromere protein S)
- CMPK1 (cytidine/uridine monophosphate kinase 1)
- COIL (coilin)
- COL4A3 (collagen type IV alpha 3 chain)
- CPNE3 (copine 3)
- CRTC3 (CREB regulated transcription coactivator 3)
- CRY2 (cryptochrome circadian regulator 2)
- CSGALNACT2 (chondroitin sulfate N-acetylgalactosaminyltransferase 2)
- CTTN (cortactin)
- DMAC2 (distal membrane arm assembly component 2)
- DMTF1 (cyclin D binding myb like transcription factor 1)
- DPT (dermatopontin)
- DRD1 (dopamine receptor D1)
- DSP (desmoplakin)
- DTX2 (deltex E3 ubiquitin ligase 2)
- EHD1 (EH domain containing 1)
- ELK4 (ETS transcription factor ELK4)
- ETF1 (eukaryotic translation termination factor 1)
- EYA2 (EYA transcriptional coactivator and phosphatase 2)
- FAM120A (family with sequence similarity 120 member A)
- FBXO11 (F-box protein 11)
- FMO2 (flavin containing dimethylaniline monoxygenase 2)
- GNAT1 (G protein subunit alpha transducin 1)
- GOLT1B (golgi transport 1B)
- H2BC8 (H2B clustered histone 8)
- HAUS7 (HAUS augmin like complex subunit 7)
- HESX1 (HESX homeobox 1)
- HS3ST3A1 (heparan sulfate-glucosamine 3-sulfotransferase 3A1)
- IFNW1 (interferon omega 1)
- IMPDH1 (inosine monophosphate dehydrogenase 1)
- IPO7 (importin 7)
- JADE2 (jade family PHD finger 2)
- KRT19P2 (keratin 19 pseudogene 2)
- LAMA3 (laminin subunit alpha 3)
- LMF2 (lipase maturation factor 2)
- MVB12B (multivesicular body subunit 12B)
- NUBP2 (NUBP iron-sulfur cluster assembly factor 2, cytosolic)
- OGT (O-linked N-acetylglucosamine (GlcNAc) transferase)
- PCM1 (pericentriolar material 1)
- PGM1 (phosphoglucomutase 1)
- PREPL (prolyl endopeptidase like)
- RFX1 (regulatory factor X1)
- SLC22A17 (solute carrier family 22 member 17)
- SLC29A1 (solute carrier family 29 member 1 (Augustine blood group))
- SLC5A6 (solute carrier family 5 member 6)
- SMNDC1 (survival motor neuron domain containing 1)
- SUGCT (succinyl-CoA:glutarate-CoA transferase)
- TANC2 (tetratricopeptide repeat, ankyrin repeat and coiled-coil containing 2)
- UGCG (UDP-glucose ceramide glucosyltransferase)
- XBP1 (X-box binding protein 1)
- YRDC (yrdC N6-threonylcarbamoyltransferase domain containing)

Gene list: CPC006 A549 6H-chaetocin-0.08
